Organism: Homo sapiens
Source: CM4AI KOLF21J CRISPRi Gene Perturbation Atlas, Harmonizome

Up-regulated genes (222):
ABCC11, ABHD17B, ABHD4, ADAMTS16, ALX3, AMER2, AMTN, ARHGAP36, ARID5A, ARL8A, ARMCX5-GPRASP2, ASCL3, ASGR2, ATP2B3, AVPR2, BAIAP2L2, BARHL2, BBX, BEST3, BNIP3, BTBD16, C20orf144, C2orf66, CCDC61, CCDC71,
CD226, CEACAM5, CFAP77, CFAP99, CHI3L1, CHL1, CHRNB3, CIMAP2, CLCNKB, CLDN5, CLRN2, COX14, CSMD1, CSTB, CT55, CTBP2, CTSE, CYP26B1, CYP27B1, CYP2D6, DAO, DGAT2, DHRS9, DIPK1C, DLK1,
DMP1, DNAJC17, DUSP3, EBLN1, EDAR, EMILIN1, EMP1, EPPIN, EXD3, EXOC3L4, F5, F7, FAM177B, FBP1, FER1L6, FOXD1, FSCN1, FTCD, FTCDNL1, GADD45A, GALP, GARIN6, GAS7, GBP2, GBP3,
GCGR, GJB3, GJE1, GOLGA6A, GOLGA8M, GPCPD1, GPR37L1, GRHL2, GRPR, H2BK1, HKDC1, HLX, HOXB3, HYPK, IGFBPL1, IGSF11, IHO1, IL17B, IL1R2, IL37, ITPKA, IZUMO3, KALRN, KCNC2, KCNE1,
KCNK3, KCNK7, KDM8, KIF2B, KLHL31, KLK11, KRT17, LAMP3, LILRA6, LOC114841035, LOC124901449, LOC124906010, LRRK1, MAB21L2, MBD3L1, MCF2L, MEOX1, MSX1, MTHFD2L, MTRES1, MYMK, MYO16, MYOM2, NDUFB9, NEURL3,
NLRC3, NMRK1, NSUN7, NUP214, OPRK1, OR10A3, OR1M1, OR2L5, ORC5, OSGIN1, OTOF, OTOGL, OVOL3, PCDHB9, PDE12, PDIA2, PGC, PHC2, PIF1, PITX2, PITX3, PLEKHA5, PMP2, PNLIPRP2, PRG2,
PRKCSH, PROC, PROM2, PRR16, PSCA, PSG8, PTPRK, RAET1E, RHAG, RNASE6, RNF115, RNF224, ROM1, RPL9, RPS8, RSPH4A, SAA1, SCGN, SCNN1D, SDE2, SELL, SERPINB11, SFXN2, SH3PXD2A, SIM2,
SLC17A3, SLC30A2, SLC35A1, SLC9C1, SLITRK3, SMPD3, SNAI2, SP5, SPAAR, SSX5, ST8SIA4, STMN4, STOX1, STRC, TBX10, TCN1, TENM4, THEMIS, THOC7, TLR8, TMEM236, TMEM52B, TMPRSS3, TMSB10, TNFRSF18,
TNNC1, TNNT1, TPP1, TPRX2, TRIM41, TTC16, TXLNA, UCN, UNC5D, URAD, UVRAG, VAV1, VIT, WDFY4, WFDC6, WNK4, ZAR1L, ZC2HC1B, ZNF385C, ZNF506, ZNF540, ZSCAN4

Silenced gene: STXBP3
